CPC014 PC3 6H-s1142-10.0
Homo sapiens, Enrichr library LINCS L1000 Chem Pert

Set type: genes differentially expressed after treatment with a drug or compound
Resource: https://clue.io/

Up-regulated or higher (116):
AASS ACO2 ACTN2 ADH5 ADRA2A APBA1 APOOL ARID5B ARIH1 ATP11B ATP2C1 BAP1 BATF C11orf71 C5 CAPN10 CAPRIN1 CCDC59 CCL25 CDH3 CDHR1 CEP76 CHML CHST5 CNTN1
CORO1A CPD CRTAP CYP51A1 DBI DCAF11 DECR2 DICER1 DMWD DPP3 DSG2 DTNA EDA2R EPN2 EPOR ERC2 ERLIN1 FAIM FBXO21 FLJ42627 FOXC2 FRS3 FSCN1 GDI2 GLO1
HAVCR1 HIGD1B HIGD2A HOMER2 HSD17B11 HSP90B1 HSPH1 IGHM IRS4 ITGB2 JPT2 JUN MELK MOCS2 NQO2 NR2E3 NREP NRIP3 NRP2 PAX4 PDK3 PHGDH PLCE1 PLP1 PLS3
PLSCR2 PLSCR4 PLXDC1 PLXNA1 PLXNB1 PODXL POLR3F POP5 PPP1CA PPP1R7 PRCP PRX PTMA PVR RFPL2 RFX1 RIMS2 RNASEH2A RPA2 RPL18 S100A13 SIKE1 SLC14A2 SLC22A1 SLC29A1
SLC30A10 SLC38A6 SLC38A7 SPPL2B SRPK3 SSTR3 STIMATE TG TLCD3A TSKU UBQLN2 WASHC3 ZNF329 ZNF586 ZWINT ZXDB

Down-regulated or lower (44):
- GPD2 (glycerol-3-phosphate dehydrogenase 2)
- FOXG1 (forkhead box G1)
- HPCAL4 (hippocalcin like 4)
- CNTNAP1 (contactin associated protein 1)
- AHCYL2 (adenosylhomocysteinase like 2)
- EGFR (epidermal growth factor receptor)
- BABAM2 (BRISC and BRCA1 A complex member 2)
- KDR (kinase insert domain receptor)
- BRCA2 (BRCA2 DNA repair associated)
- CIB2 (calcium and integrin binding family member 2)
- ASAP3 (ArfGAP with SH3 domain, ankyrin repeat and PH domain 3)
- CAPRIN1 (cell cycle associated protein 1)
- AKIRIN2-AS1
- BNIP3L (BCL2 interacting protein 3 like)
- MAPKAPK2 (MAPK activated protein kinase 2)
- CAPNS1 (calpain small subunit 1)
- BHLHE40 (basic helix-loop-helix family member e40)
- CD27 (CD27 molecule)
- ZNF79 (zinc finger protein 79)
- RFC2 (replication factor C subunit 2)
- RAB27A (RAB27A, member RAS oncogene family)
- PDIA6 (protein disulfide isomerase family A member 6)
- RASGRF1 (Ras protein specific guanine nucleotide releasing factor 1)
- APRT (adenine phosphoribosyltransferase)
- AKR1A1 (aldo-keto reductase family 1 member A1)
- CACNB1 (calcium voltage-gated channel auxiliary subunit beta 1)
- ADAR (adenosine deaminase RNA specific)
- DDX3X (DEAD-box helicase 3 X-linked)
- AKR1C1 (aldo-keto reductase family 1 member C1)
- C10orf95 (chromosome 10 open reading frame 95)
- TP53BP2 (tumor protein p53 binding protein 2)
- BLCAP (BLCAP apoptosis inducing factor)
- ZYX (zyxin)
- ACOT7 (acyl-CoA thioesterase 7)
- CASP10 (caspase 10)
- ZSCAN12 (zinc finger and SCAN domain containing 12)
- ZSCAN16 (zinc finger and SCAN domain containing 16)
- ATP6V0A2 (ATPase H+ transporting V0 subunit a2)
- IGFBP2 (insulin like growth factor binding protein 2)
- PSMB10 (proteasome 20S subunit beta 10)
- BPESC1 (blepharophimosis, epicanthus inversus and ptosis candidate 1)
- DICER1 (dicer 1, ribonuclease III)
- ASGR2 (asialoglycoprotein receptor 2)
- ASH1L (ASH1 like histone lysine methyltransferase)
